Set: CC-14-WK34_0.01uM
Species: Homo sapiens
Database: Harmonizome dataset NIBR DRUG-seq U2OS MoA Box Gene Expression Profiles
Description: Dose=0.01uM, Nomifensine, Dopamine Reuptake Inhibitors;Norepinephrine Reuptake Inhibitors targeting SLC6A2 (Novartis, 4528)
Link: https://pubchem.ncbi.nlm.nih.gov/compound/4528
Set type: drug perturbation
Association: gene-drug perturbation associations by differential expression of gene following drug perturbation
Measurement: gene expression by RNA-seq

Increased expression (103):
- FAU (FAU ubiquitin like and ribosomal protein S30 fusion)
- RPLP2 (ribosomal protein lateral stalk subunit P2)
- UBA52 (ubiquitin A-52 residue ribosomal protein fusion product 1)
- GGT1 (gamma-glutamyltransferase 1)
- UQCRQ (ubiquinol-cytochrome c reductase complex III subunit VII)
- TMSB10 (thymosin beta 10)
- DDTL (D-dopachrome tautomerase like)
- POLR2L (RNA polymerase II, I and III subunit L)
- MYL12B (myosin light chain 12B)
- RPL26 (ribosomal protein L26)
- PTTG1 (PTTG1 regulator of sister chromatid separation, securin)
- RPS17 (ribosomal protein S17)
- RBX1 (ring-box 1)
- PFDN5 (prefoldin subunit 5)
- RPL41 (ribosomal protein L41)
- EMC6 (ER membrane protein complex subunit 6)
- PSMB3 (proteasome 20S subunit beta 3)
- RPS23 (ribosomal protein S23)
- CHCHD2 (coiled-coil-helix-coiled-coil-helix domain containing 2)
- POLR2G (RNA polymerase II subunit G)
- GSTP1 (glutathione S-transferase pi 1)
- RPL35 (ribosomal protein L35)
- RPS8 (ribosomal protein S8)
- COX5B (cytochrome c oxidase subunit 5B)
- RPL19 (ribosomal protein L19)
- RPS24 (ribosomal protein S24)
- PSMA4 (proteasome 20S subunit alpha 4)
- RPL23 (ribosomal protein L23)
- PSMB1 (proteasome 20S subunit beta 1)
- TMEM256 (transmembrane protein 256)
- RPL31 (ribosomal protein L31)
- NDUFB11 (NADH:ubiquinone oxidoreductase subunit B11)
- RPS9 (ribosomal protein S9)
- NUDT21 (nudix hydrolase 21)
- RPS3A (ribosomal protein S3A)
- RNF181 (ring finger protein 181)
- SNRPD3 (small nuclear ribonucleoprotein D3 polypeptide)
- TUBA1B (tubulin alpha 1b)
- RPL39 (ribosomal protein L39)
- CHCHD1 (coiled-coil-helix-coiled-coil-helix domain containing 1)
- RPS27A (ribosomal protein S27a)
- TMEM258 (transmembrane protein 258)
- RPL12 (ribosomal protein L12)
- SKP1 (S-phase kinase associated protein 1)
- NAA38 (N-alpha-acetyltransferase 38, NatC auxiliary subunit)
- ATP5MG (ATP synthase membrane subunit g)
- RPS14 (ribosomal protein S14)
- NUDT5 (nudix hydrolase 5)
- RPS15A (ribosomal protein S15a)
- MRPL52 (mitochondrial ribosomal protein L52)
- DYNLL1 (dynein light chain LC8-type 1)
- UFD1 (ubiquitin recognition factor in ER associated degradation 1)
- OCIAD2 (OCIA domain containing 2)
- SSR4 (signal sequence receptor subunit 4)
- CHURC1-FNTB (CHURC1-FNTB readthrough)
- ANXA2 (annexin A2)
- NDUFA11 (NADH:ubiquinone oxidoreductase subunit A11)
- MRPL51 (mitochondrial ribosomal protein L51)
- HSBP1 (heat shock factor binding protein 1)
- RPSA (ribosomal protein SA)
- RPL22 (ribosomal protein L22)
- NDUFS5 (NADH:ubiquinone oxidoreductase subunit S5)
- S100A10 (S100 calcium binding protein A10)
- NDUFC2 (NADH:ubiquinone oxidoreductase subunit C2)
- LSM7 (LSM7 homolog, U6 small nuclear RNA and mRNA degradation associated)
- ATP6V0B (ATPase H+ transporting V0 subunit b)
- TMBIM6 (transmembrane BAX inhibitor motif containing 6)
- KPNA2 (karyopherin subunit alpha 2)
- LGALS1 (galectin 1)
- UBE2T (ubiquitin conjugating enzyme E2 T)
- CCT5 (chaperonin containing TCP1 subunit 5)
- NDUFA6 (NADH:ubiquinone oxidoreductase subunit A6)
- BEST1 (bestrophin 1)
- ATP5PO (ATP synthase peripheral stalk subunit OSCP)
- S100A6 (S100 calcium binding protein A6)
- ATP5F1A (ATP synthase F1 subunit alpha)
- VMA21 (vacuolar ATPase assembly factor VMA21)
- XAGE1A (X antigen family member 1A)
- LRRC75A (leucine rich repeat containing 75A)
- UQCR10 (ubiquinol-cytochrome c reductase, complex III subunit X)
- RAB11A (RAB11A, member RAS oncogene family)
- NDUFS7 (NADH:ubiquinone oxidoreductase core subunit S7)
- PRDX4 (peroxiredoxin 4)
- NDUFB6 (NADH:ubiquinone oxidoreductase subunit B6)
- PAGE2B (PAGE family member 2B)
- RAD51C (RAD51 paralog C)
- NACA2 (nascent polypeptide associated complex subunit alpha 2)
- NDUFB2 (NADH:ubiquinone oxidoreductase subunit B2)
- RAB32 (RAB32, member RAS oncogene family)
- PCNA (proliferating cell nuclear antigen)
- POLE4 (DNA polymerase epsilon 4, accessory subunit)
- GSTO1 (glutathione S-transferase omega 1)
- RPL7 (ribosomal protein L7)
- RPL9 (ribosomal protein L9)
- PSMB6 (proteasome 20S subunit beta 6)
- CD63 (CD63 molecule)
- COXFA4 (cytochrome c oxidase associated subunit FA4)
- PSMA3 (proteasome 20S subunit alpha 3)
- FAHD2B (fumarylacetoacetate hydrolase domain containing 2B)
- FAHD2A (fumarylacetoacetate hydrolase domain containing 2A)
- SF3B5 (splicing factor 3b subunit 5)
- PSMB7 (proteasome 20S subunit beta 7)
- VDAC3 (voltage dependent anion channel 3)

Decreased expression (40):
- KPNB1 (karyopherin subunit beta 1)
- DCBLD1 (discoidin, CUB and LCCL domain containing 1)
- VPS72 (vacuolar protein sorting 72 homolog)
- EIF3B (eukaryotic translation initiation factor 3 subunit B)
- PPIB (peptidylprolyl isomerase B)
- ZNF395 (zinc finger protein 395)
- HNRNPA2B1 (heterogeneous nuclear ribonucleoprotein A2/B1)
- PHGDH (phosphoglycerate dehydrogenase)
- SMYD5 (SMYD family member 5)
- ATP6V0C (ATPase H+ transporting V0 subunit c)
- HERC1 (HECT and RLD domain containing E3 ubiquitin protein ligase family member 1)
- PKM (pyruvate kinase M1/2)
- COL4A2 (collagen type IV alpha 2 chain)
- ARCN1 (archain 1 coat protein complex I subunit delta)
- STAMBP (STAM binding protein)
- DDB1 (damage specific DNA binding protein 1)
- TNFRSF1A (TNF receptor superfamily member 1A)
- VGF (VGF nerve growth factor inducible)
- MBOAT7 (membrane bound acylglycerophosphatidylinositol O-acyltransferase MBOAT7)
- CALB2 (calbindin 2)
- PIAS4 (protein inhibitor of activated STAT 4)
- HNRNPD (heterogeneous nuclear ribonucleoprotein D)
- ARF1 (ARF GTPase 1)
- PMEPA1 (prostate transmembrane protein, androgen induced 1)
- PPM1G (protein phosphatase, Mg2+/Mn2+ dependent 1G)
- PRPF19 (pre-mRNA processing factor 19)
- GRN (granulin precursor)
- ZNF580 (zinc finger protein 580)
- ZNF302 (zinc finger protein 302)
- ZFHX4 (zinc finger homeobox 4)
- PPP2R1A (protein phosphatase 2 scaffold subunit Aalpha)
- CACTIN (cactin, spliceosome C complex subunit)
- SF3B3 (splicing factor 3b subunit 3)
- SF3B4 (splicing factor 3b subunit 4)
- CHAC1 (ChaC glutathione specific gamma-glutamylcyclotransferase 1)
- NCAPD2 (non-SMC condensin I complex subunit D2)
- C9orf78 (chromosome 9 open reading frame 78)
- ACTN1 (actinin alpha 1)
- MEX3D (mex-3 RNA binding family member D)
- PEF1 (penta-EF-hand domain containing 1)
